Organism: Homo sapiens
Source: Harmonizome dataset Tahoe Therapeutics Tahoe 100M Perturbation Atlas
Set type: drug perturbation
Association: gene-drug perturbation associations by differential expression of gene following drug perturbation
Measurement: gene expression by RNA-seq

Increased expression (100):
HSP90AB1, HSP90AA1, HNRNPA2B1, NTM, HDAC9, HSPD1, THBS1, NPM1, PRKDC, USP9X, PABPC1, YES1, TPM3, UPP1, PCBP2, ZEB2, HNRNPU, RBMS3, MKI67, PRR16, YWHAE, HNRNPH3, EEF1A1, PGAP1, HYCC1,
EIF4G2, DNAJC5, ADGRV1, DSCAM, FNDC3B, HNRNPA1, CSDE1, FNBP1L, ITGB1, UACA, ANP32A, ANKRD33B, ZNF217, MYL6, ANKRD12, CCT5, CTNNA3, PTPN11, RAPGEF2, CANX, PPP4R1, SBF2, EIF3A, MBIP, EMP1,
LSM14A, HSPA9, TCP1, NFIB, SET, PRAG1, SERBP1, SCAF11, PSMD2, CALR, YWHAZ, ADAM9, GANAB, SPTBN1, ROBO2, NOC2L, HNRNPK, PCLO, PDIA3, ADGRL3, HMGCS1, SLC2A3, FAM171B, PPP1R12A, TOP1,
MARCHF6, SMG1, USP53, CCT6A, RPL3, ANXA2, PDGFC, APLP2, ZMYM2, HCN1, SERINC1, DDX3X, PTGES3, SEMA3E, SUPT5H, PPP2R2A, ATAD2, RREB1, SPAG9, HSPA8, AKAP13, COL5A2, MEMO1, MNAT1, HNRNPR

Decreased expression (100):
TMSB10, GAPDH, FOXP2, VIM, SMYD3, RPLP1, CDH10, ACTG1, RBM39, HSPA5, RPS16, PFN1, G2E3, MRPS30, CADM2, MARCKS, MEIS2, RALGAPA1, IMMP2L, PEG10, RPS8, BACH2, NFE2L2, ZNF292, COL1A2,
UBE2H, KMT2C, CAVIN1, S100A10, HP1BP3, NPR2, NFKBIA, WSB1, TTC3, ZFPM2, MAP1B, FTL, TMTC2, TAX1BP1, ACTN4, N4BP2L2, CDH6, HMGA2, RPL19, SLC25A5, FAM177A1, TOP2A, MYL12B, CLIC4, HUWE1,
AK1, RPS27A, ARHGAP21, RPS19, GNB1, RPL35A, MED13L, ARID2, ZC3H15, ZBTB35, RIGI, RAB31, PPFIA1, DEK, PRRC2C, ATXN2, PRKD1, RPS13, AKT3, ARPC2, NF1, TSC22D2, ADGRL2, ASTN2, PBX3,
SMURF2, ARHGAP15, NBEAL1, LOC112694756, SLC5A3, PDSS2, MIB1, HDLBP, CELF1, AGTPBP1, TNRC6B, RACK1, AP3B1, STAT3, PLEKHG1, RPL36, SERF2, FIGN, HS6ST2, P4HA1, GLG1, WIPF2, NR6A1, RPL36A, RPL37A

Set: Ligustrazine_NCI-H661
Ligustrazine perturbation in NCI-H661 cell line (Tahoe Therapeutics)
